GSE241036_0_v_3_ethanol_mouse
Mus musculus (genes given as human orthologs), Harmonizome dataset RummaGEO Drug Perturbation Signatures

liver cells wt vs hepatocytes tko liver sms1/sms2/smsr (RummaGEO, )

Study: GSE241036
Link: https://rummageo.com/term-search?q=GSE241036
Set type: drug perturbation
Association: gene-drug perturbation associations by differential expression of gene following drug perturbation
Measurement: gene expression by RNA-seq

Increased expression (1374):
DCAF10, TRAF6, AIDA, RSL1D1, RAP1GDS1, FAF1, RNH1, MAFK, RCC2, TFE3, IARS1, SNAPC1, DVL2, ABCB1, DIMT1, KPNB1, YAP1, PRMT2IP, IL4R, RASSF1, MAST2, HERPUD2, DDX41, DYNC1LI1, DDX27,
BROX, EED, DUSP16, ZNF7, ATXN2L, SPINT2, PANK3, PLCXD2, LRIF1, FAM50A, CEP43, CD274, E2F4, RBIS, RND3, LIG1, TRIM27, NRF1, BIN1, PRR13, SEPTIN2, ARHGEF5, PRKCI, IST1, CDT1,
HACD2, MYBL1, ATP1B3, FAM135A, RPL17, WIPF2, HIVEP2, KTN1, RNF19B, SMAD3, SOWAHB, NR2C2AP, TMEM68, PLPBP, FZR1, MORC3, SETD2, UBE2V2, RFFL, NAF1, THOC1, RPS24, RHOA, BCL2L14, COXFA4L2,
XPNPEP1, ESCO1, TCEAL9, ATG2A, SKIL, ERI1, KDM2A, HSDL1, DYNC1I2, UTP11, PAK2, GOLGA7, TCEA1, SLC48A1, PRPS1, CAMK2D, HAT1, LRRC42, TRMT10A, SMG8, KLHDC2, LATS1, HSP90AB1, VPS11, PLAA,
PNO1, CFL1, SGPL1, ALDOA, MEX3C, TBK1, H3-3B, U2AF2, IPO5, KIF2A, UBAP2, SMG7, GPATCH3, MAP2K1, RPL6, ELL2, SAMD4B, ACTB, SIPA1L3, SH2D5, KLF7, EPC1, CA13, DCAF13, ATAD1,
JAK2, WIZ, CDK4, EGLN3, CEP170B, NSRP1, TRAF2, ABCC1, PCGF6, E2F5, TEX10, RAB11A, MCM6, TPD52, PSMD10, TRIM54, VAPA, SUZ12, PSMD1, EIF2B2, CD68, FYRD1, UTP18, VARS1, MAEA,
KMT5A, TUBGCP4, ANKFY1, ALDH18A1, MTDH, SLTM, PLOD3, AXIN1, ANGPT2, NSA2, CITED2, TXNL1, POP1, VPS35, GMEB1, SPTLC2, PSMD8, KBTBD2, TTC9C, PFKL, ZBTB35, PTPN14, NAA25, DDX52, MTHFD1L,
TPR, REEP5, RDH10, ATP6V1C1, PLEKHJ1, WDR5, ZBTB18, CBFB, SMS, ITGAV, BAG2, BTF3, CTNND1, RBM7, SLC35E4, IGF2BP1, ATIC, HMOX1, SARS1, RCHY1, DYRK3, ORC5, ETS2, GLS, VRK3,
AMMECR1, IGSF8, CCDC127, AATF, ZNF207, TM9SF4, SLPI, FAM220A, KTI12, ADM2, GPBP1, SNTB2, CUL3, PDP1, GNB1, KIF20A, TEX30, MBTPS2, TOR1AIP1, ZC3H12A, SPATS2, CYSTM1, SFPQ, MRPL38, SACK1H,
AP2B1, RPL21, NOC2L, RPL23A, AGO2, FAM114A2, CDC42EP1, ATOSB, AFG3L2, THRAP3, UCHL3, CTCF, MAK16, ERAP1, TJP1, INO80E, PES1, SH3PXD2B, PLET1, USB1, CHD1, SHTN1, CCDC6, VPS37B, PRKAA1,
DIS3, IFRD1, RNF44, LYSET, FBXO30, KHDC4, KRAS, CYP51A1, MCM3, AHR, MTA2, RHEB, SACK1G, UBE2D3, IMPDH2, ANKRD49, PLXNA1, DUSP10, IPO9, MMP24, PTBP3, SLU7, DAXX, SEPTIN7, ARL8B,
FER, CRTC2, CLCN6, PABPC1, NABP1, DHX58, EIF3A, CMTR1, PHF23, AP1M1, ATXN3, HMGCS1, PWP1, ANP32B, HERC6, PPP2CB, AIMP2, LIN54, POM121C, DPH2, OTUD4, TNFAIP1, RPL29, ELAVL1, SUSD1,
GSK3B, MFF, RIOK3, SPTAN1, NOC3L, NKRF, TUFT1, PAFAH1B2, SFR1, YTHDF2, ENOPH1, ZNF202, PKM, RND1, TPM1, MAP2K4, DONSON, PWWP2B, ELF1, EIF4E2, PIGM, IER5, TRAK2, TMEM154, DNAAF5,
FOXP4, OSER1, CTNS, SCPEP1, IRAK3, MAP4K5, VCL, PDGFA, MCL1, PHF3, M6PR, N4BP1, GADD45A, CYB5R1, MARCHF7, RMP64, RBM45, CD151, TAF3, TAF4B, SRPK1, ZBTB2, FAM133B, NFX1, EIF2AK2,
PPP2R2A, BRD2, RALA, EAF1, DHX15, WDR77, SANBR, PTPN23, ENPP4, ZDHHC20, GAR1, TSR1, SPTY2D1, AJUBA, CTNNB1, FERMT2, CTNNA1, ELMO1, RNPS1, BEND3, PCGF5, AKAP13, VCF1, KNOP1, GOLPH3,
FASTKD3, TRMT61A, PRCC, PCM1, FCHSD1, MAPRE1, STK24, CARNMT1, QSER1, CSTB, ATP6V1B2, TRAF3, NOP16, ZPR1, MIER3, RAB22A, CHTF8, UBE2D1, PHF13, RAB33B, APEX1, DHX37, STAM, TPRN, SLC39A6,
XAF1, TMEM209, PPP3CB, DHX40, SEC24B, ESF1, RPS26, PDCL3, SLC7A5, RNF31, RNF11, CORO1C, POLR3D, SMARCAD1, ROCK2, SMAGP, LYSMD2, UTP23, GNL2, NOP14, R3HDM1, INTS12, ARPC2, ANKRD37, RNF2,
ZFX, UBE2O, STEAP4, CAMSAP2, NOP58, SF3B4, CTTN, BLOC1S2, SRF, AGFG1, ABI1, PRMT5, NUFIP1, NEURL3, SMG5, TRAF3IP2, LRRC41, ZNF593, AMPD3, EIF4G2, RRP7A, PHOSPHO2, SCCPDH, AAAS, IMPDH1,
POLR2A, TAGLN2, HMGXB3, ISG20L2, SLC9A8, CNOT11, PABPC4, DCAF12, PKMYT1, UPP1, MAPK1IP1L, MED10, SERBP1, SLC20A2, CUL1, PANX1, MANBA, ISG15, PXDC1, FAM53C, GBE1, UBAP1, UBE2Z, UBE2Q1, H2AX,
WBP11, TCERG1, FMR1, RABIF, RNMT, BNIP3L, ATP6AP1, TXNRD1, SF3A2, TOP3A, GLCE, SMYD5, ZFAND2A, HSPA4, GLMP, SAV1, QKI, NOL9, RAB6A, NCKAP1, RIN1, THUMPD1, TEAD1, MCPH1, DSTN,
TRIM33, METTL3, HECTD2, PPID, SBNO2, YWHAZ, STRN3, ARPC1B, SIRT1, NFXL1, TXNDC9, TRIM47, OSMR, AHCTF1, ZRANB2, ABL2, SMAP1, PARP14, BMP8B, KLF16, INTS11, RAD23B, DDIT3, CDC5L, ITGA2,
CLN5, WDR48, RLIM, SMNDC1, SNX4, RBBP6, ATP13A3, MOB1A, EPC2, SERINC5, EIF5, DBNDD2, RPL14, RBM38, IKBKG, FOXJ3, WASHC5, TJP2, MEF2A, LITAF, WDR43, CEP192, ARHGAP21, WASHC4, FHL3,
EIF3E, ZC3HAV1, GSR, PHC2, SOX9, TOPORS, CRK, INO80C, TAP1, STAMBPL1, C4orf54, IPO4, PGD, BMP2K, KPNA3, SSTR5, KAT7, DBF4, CBLL1, CLIC1, ITGA6, TAX1BP3, RC3H2, GTF2B, TBC1D15,
CD14, KHSRP, CHKA, IRF9, LYAR, DNTTIP2, PRSS56, SMC6, OXSR1, HNRNPF, ZDHHC5, ATF2, PNP, KPNA1, CYP20A1, RHOG, DDX3X, XPO6, UBE2J1, SHOC2, SPIN4, RAC1, PIP4P2, MAD2L1, GTPBP6,
DESI2, CD2AP, EYA3, UHRF2, RBM15B, CTSL, DHX33, PSMD7, DRC4, MIER1, VPS4B, P4HA2, PHACTR4, PPP1R12A, NARS1, TUBB6, CXADR, KHDRBS1, STX3, MITD1, MOSPD1, PDCD6IP, PRDX1, PGAM1, USP25,
NOP2, HGSNAT, PTPN2, LYRM4, TANC2, CHAMP1, CDV3, CHD4, RBM43, GYG1, VDAC2, NUB1, TGFA, MED13, PYGO2, PSMD4, SEPHS1, CELF1, PSMA5, STAM2, SESTD1, ECPAS, PA2G4, CLINT1, GLA,
SMAD4, CNOT7, CSNK2A2, PBDC1, FBXL14, LRP8, FOXRED2, PARP12, RAD18, GNAI3, MNT, PDLIM7, TPM4, NPM1, FIZ1, ZDHHC13, SOCS6, MKNK1, TPM3, PCF11, LLGL1, C9orf72, EFL1, CLDN4, PLEKHA3,
TGM2, CREB5, CASZ1, CCNYL1, CEP83, WAPL, DDB1, ACBD3, ATP10A, CHMP4C, ACTR2, RAD50, RAE1, TIMM8A, PKP2, FAM162A, MICALL1, WDR36, KATNBL1, WDR1, METTL16, TXNL4B, AKIRIN2, NEO1, MAOA,
SLC12A2, CAP1, RO60, ZNF143, CDK13, ACOT9, PSMD11, PPP1R15A, TAF5L, PCK2, TRIM28, NUP214, RNF217, STK40, EEA1, SPDL1, CTDP1, TOGARAM1, LARP4, REEP4, TRIB3, SMARCC1, KANSL2, RANBP1, TPP2,
MAST4, CPD, NUP188, TRIM44, PALS2, CDCA4, LY96, YTHDF1, EIF5B, CCT5, RTP4, CCT6A, ERCC1, AP5B1, TANK, TOMM70, ARF6, CFDP1, EBNA1BP2, MRPL40, TAB3, MAPK6, PATL1, CFAP157, SCAF8,
PIM2, CCT2, TIGD2, FTH1, UBL4A, TOE1, UBA6, WASF2, TSC22D2, DNAJC2, ADAR, SLC2A1, SMCR8, MAPK7, PPP1R13B, TMEM109, USP32, EIF4A1, MLKL, GATAD2A, PRPF19, NHSL3, CNOT4, PLP2, TUBB,
TMA16, TREX1, ERO1A, FST, TMTC3, DKC1, RPS6KA4, MDM2, RALBP1, KICS2, TPD52L2, POLD3, ATP6V0C, HMGA1, TRIP10, RSU1, GPS2, RPF1, YWHAE, HNRNPA1, UBAP2L, SCAMP4, NAA20, RALB, WDR3,
ZNF18, DNAJC21, CD276, MAP3K2, STK10, PSORS1C2, YWHAH, ARPC3, BMPR1A, SACS, LRRFIP2, PTPN12, RAP2B, UBQLN2, PRMT3, ZCCHC9, ARHGAP12, PRDM4, TDRD7, TOR1AIP2, NT5C3A, ARHGDIA, NAA40, ACTR3, SEPTIN10,
TTC1, SRXN1, TAF1C, UBE2Q2, GTPBP4, ASB6, NUP54, CCP110, RAB11FIP1, SSB, ABCA5, USP7, RXYLT1, WASHC2C, APOBEC1, CDC42, TOMM20, TSG101, DAZAP2, GARS1, TES, NPM3, MTPN, CDKN1A, DCUN1D5,
RPL7, SLC16A3, PUM2, PARP4, SMAD2, CNOT2, KCTD5, ATP2B1, PPP1R2, UBE2D2, GNL3, GNG12, TOMM5, FHIP1B, NBEAL1, ATAD2, KIF5B, PICALM, TOPBP1, ATXN10, CDK17, ACTG1, KRR1, TCOF1, XRN2,
GPRC5A, GAK, MSH3, PKN1, SMOX, CHAC1, DST, MAP3K6, ZC3H15, ADM, AFG2A, PTRH1, USP16, MTAP, USP48, POLK, HSPBAP1, CCNE2, LAMTOR3, DGCR8, MAX, VPS50, DSN1, ZHX2, CCDC71L,
PI4K2B, TRMT10C, CLDND1, TRIP6, SMURF1, PPP1R42, RTKN, POLR3E, POLR1F, YWHAB, AKT1S1, PNPT1, RUNX1, LEPROTL1, ZNHIT6, NOP56, MRE11, ALCAM, CRCT1, RPL35, ZBTB1, CARHSP1, HDGF, AK6, SPIRE1,
NEDD4L, FKBP1A, CHCHD4, AFTPH, CTDNEP1, DOT1L, RPS4X, SNX1, ZFR, ZNF384, SOWAHC, PEA15, EIF3B, ZNF518A, WDR75, CCDC50, GPATCH4, HGS, KLHL28, RPL18A, TNKS2, TDG, NSD2, PCNA, MKRN1,
DUOXA2, RNF213, ADNP2, RPSA, UBA2, KCTD10, RPL19, NRAS, SUMO2, CUL4B, TENT4B, LIMS1, PUS7, NUP98, CDK12, PDS5A, PRKX, MAP4, SOS2, ELF3, CCNL1, METAP2, SF1, ASCC3, UNC119B,
EIF6, ASNS, CLCN7, STXBP3, ERCC6L, ALKBH5, LASP1, AGPS, MAN1A2, SIRAL2, SLC6A8, GNG5, ARL5B, GPALPP1, PAPOLA, LSM14A, KRT18, KDM3A, PFN1, DCP2, SLC10A3, EXOSC1, ELP5, TAX1BP1, SLC35F6,
FBXL5, ZWINT, JMJD6, BLCAP, IFFO2, PTGES3, STX12, HIF1A, PHF10, CAPZA1, IMPACT, SLC16A1, ICAM1, SAMD9L, USP12, AVL9, NRIP1, TRIM21, ATF4, JCAD, RUVBL1, RPF2, ADAM10, PPP1R13L, CCL5,
MRGBP, ZFYVE16, ARL2BP, TCP1, TENT2, DPPA5, RIC8A, ATG9B, PRMT1, HAX1, SLC30A4, USP14, CASC3, ZBTB21, SVIL, PSIP1, CSDE1, ANKRD50, ZSWIM8, NOL8, WDR55, ETS1, RYBP, PSMD5, MFAP3,
ZDHHC18, IFIH1, BCAR1, ZNF335, ADRM1, FLNB, TLCD3A, RARS1, PPFIBP2, NUP153, DDX18, SLC26A1, PAWR, DDX10, MAP1S, BTC, CDKN2B, RBBP7, RBM41, PAIP2, HNRNPH2, KCTD3, SF3B3, MCMBP, CD9,
DTX2, BRD4, CTPS1, RAD21, EZH1, SENP6, ATP6V1H, RELA, SPECC1, TMSB10, CAMLG, SNX18, CLNS1A, CEP170, ATF1, RBBP8, SUCO, IFT57, IQGAP1, RPL32, GCNT2, MCM7, LRRFIP1, PPRC1, SHC4,
YWHAG, FOSL1, BCL2L1, PPP2R5B, AFF1, ATF6, LRRC8D, APAF1, PUM3, DUSP4, PTPN11, CXorf38, PSAT1, MIF, ITGB1, LONRF3, NIP7, EIF2S2, IER3, NCK1, WAC, POGK, OST4, RPS7, QARS1,
SCN8A, RACK1, FOSL2, ARL8A, DNAJA2, AGPAT5, LCP1, MED7, EFR3A, RETREG1, C11orf52, RNF4, KPNA4, BRD7, SEH1L, PURB, ERGIC2, STK38L, PPP4R1, IFNGR1, MTHFD2, PAK1IP1, BZW1, SAC3D1, CHAF1B,
NSFL1C, IL36G, TP53, WDR46, TASOR2, VHL, NIFK, LYSMD3, UTP3, UTP4, PWWP3B, G3BP1, INTS13, PPIA, IGF2BP2, DLGAP4, FBXO38, CHIC2, KDM1A, IDE, ITGA3, EIF3M, MOB3A, TUBA1B, CAB39,
PEAK1, HNRNPK, ARIH1, SLC7A11, PDZD8, SLC61A1, PPIG, CAPN2, PRPF3, ZEB1, EMD, NKAPD1, XK, SNX5, RAVER1, NCDN, XPO5, RIGI, C19orf47, ASCC2, NDFIP2, TNIP1, DDX31, VANGL1, FBXW11,
RPS11, MARK2, ARL6IP5, UTP15, ADSS2, PARG, QRICH1, RAB35, DUOX2, DR1, HPRT1, GNA13, ARRDC4, PTCD1, JADE3, NET1, CLCN5, SLC39A10, DMTF1, RDH11, COLEC12, DCTN4, VPS35L, EIF2S3, EXOC6B,
RUBCN, TTC27, TAPBP, KARS1, SET, MFSD11, DARS1, RSL24D1, CNDP2, NDRG1, UGCG, NOB1, GAB2, IMP4, RRAS2, FBXO45, NFKB1, RAB20, NPAT, ISG20, RPUSD4, ABCF2, INTS8, SLC25A37, PELO,
IL17RA, PHLDB2, DNAJC8, SLC3A2, ARG2, SLC39A4, IFI35, TLK2, RLF, NHP2, RPL23, BAZ1A, PTBP1, ZNF800, ESD, THG1L, CHML, NUCLEOLIN, CLASP1, DNTTIP1, VPS37C, ATG12, MTFR2, DEGS1, HSPA9,
REPS1, SH3GLB1, TAOK1, PIP5K1A, SPG21, SDAD1, RPP14, PAFAH1B3, SMARCA5, TUG1, GEMIN5, EXOC5, SAP30, UBE2I, FBXO7, DEK, CAST, TMEM185B, IPO7, PPIL3, PKN2, HNRNPU, URB2, RPS6KA3, RNF115,
TBPL1, SLC40A1, SERTAD1, C1QBP, HTATIP2, DYRK1A, PPP4C, SAE1, ITPKC, EIF4EBP1, MAPKAPK2, CPSF6, FNBP4, CPSF4, EIF3L, CNIH4, RPS3A, ATP6V1F, ARID5A, POLR1G, BAK1, PSMC6, SDCBP, TNFRSF12A, TAB2,
PPP4R2, PPAN, AAK1, CCNC, QTRT1, TAF1D, RPL12, MTPAP, GET3, U2SURP, RRAD, MATR3, ZZZ3, ETF1, EIF2S1, DNAJC5, PAFAH1B1, IPPK, MED15, DDX21, TRNT1, RSBN1, NR1H2, DIAPH2, OGG1,
CTDSPL2, SINHCAF, MYADM, CLIC4, METTL6, MED21, DGKD, DNMT1, PGM1, BTG3, RRP8, PRKAR1A, MTMR14, STK4, FLVCR1, SUGT1, RAB31, RTN3, DPPA3, ZSWIM4, TMOD3, ILF3, EIF3F, RALGAPB

Decreased expression (930):
C3AR1, USHBP1, BAHCC1, NDUFB6, GZF1, ITSN1, ARHGAP4, ELK3, ARHGAP31, MTCH1, TMT1B, STAC2, KIF13A, BCO2, MAP4K2, TCF7L2, NR2F1, XYLB, TCEA3, TTYH3, MTTP, KCNJ10, CNPY2, GP6, GLTPD2,
TSHZ2, CCM2L, ITGA4, TTC36, MYORG, BTBD2, HJV, TM2D2, SGPP1, CISD1, ADCY7, NPR1, AKR1E2, AVPR2, PIK3CD, C1QTNF2, TMED4, ABHD14B, ADGRL4, HEBP1, EMILIN1, LCAT, CTBP2, RBL2, SLC16A12,
PIK3CG, TRPV4, SOAT1, FKBP15, ECM1, RREB1, PINK1, BSCL2, CSF1R, FMO5, RAMP2, DOLPP1, SCARB2, GLUL, RXRA, ARHGAP10, FCHSD2, SLC2A9, ZNF395, PGLYRP2, CHN2, ADCY9, IGFALS, SLC15A3, NOD1,
GLT1D1, LRPAP1, FMO2, TMPRSS6, NHERF2, OTC, DOCK10, CD22, FMO1, GRB7, KSR2, EHD3, FLT1, GCDH, TBC1D16, BLOC1S5, IFT172, ENPP1, BCL7A, ABCC9, ZRANB3, PATZ1, NLRP6, PLBD1, ARRB1,
ANGPTL6, ZNF839, TBX2, DOCK2, MEIS3, ARHGAP9, TOB1, NECAB1, SEMA6A, ACVRL1, PLVAP, RGS16, PTPRD, MPC2, WWC1, ENPP3, RINL, ABHD15, NWD2, HIC1, ALDH4A1, ADGRE1, FBXO9, RING1, FADS6,
EPB41L4B, TMEM126B, FGF1, ARHGAP45, APOH, PIK3C2B, ABCG5, AFAP1L1, MAT1A, HSD11B1, BCAT2, RASA3, TBX21, SLC6A7, LFNG, GHRL, RNF150, ZNF707, NDRG3, ADAMTS10, SEPSECS, PCMTD1, KLHL6, TNRC6C, CYSLTR1,
MASP2, PIGR, NKG7, CXCL12, OAF, TRMT2B, ACBD5, NR1I2, UNC93B1, TST, PALM, PLIN5, BAAT, GCK, TRAK1, MSR1, HFE, SPRN, MEF2C, BCAR3, ARAP3, PLEKHO1, PLPPR5, TNFRSF21, PCBD2,
NOTUM, TNFAIP8, ZNF512B, MRC1, KANK3, AGXT2, PHACTR2, SLC27A6, GNGT2, UROS, FBXO8, BCKDHB, DEPTOR, HACD4, CLEC4F, ARVCF, ALDH5A1, CPQ, OGN, PRKCH, SLCO2B1, ZCCHC24, AMIGO2, RPL34, ROGDI,
CHCHD2, KCNJ15, WBP1L, SCRN2, TMEM205, BCL9L, PPM1B, SLC38A4, ATP5MC3, HAGH, COQ3, TYROBP, IDO2, HSPA12A, HNF4A, PPP6R2, STK16, NFIC, EXOC3L1, STAB2, DDT, PHKA2, RAB39A, NAA60, LAMP2,
MIGA2, CKMT1B, S100A6, STIM1, SLCO1B3, MMRN1, ACADVL, NR5A2, SLA, COLEC10, LAMA1, NUDT1, DCHS1, DHTKD1, KLKB1, MMUT, ZKSCAN7, RPS27L, PPP1R9B, ECH1, CD300A, CEP250, DCN, GPCPD1, FERMT3,
VWCE, FILIP1L, CERS6, HLCS, GPR146, PCK1, SHPK, MCCC1, SOX6, SAMD14, CSF2RB, PLEKHA6, PDF, ACAD9, HACL1, CERS4, NR1H4, PPARA, TMEM132A, ZNF366, MXD4, MC3R, CEBPA, TEF, GPR65,
ZEB2, SORBS3, ANTKMT, GIMAP1, NNT, LIPE, KCNK13, CORO2B, KCNIP3, SLC43A3, SLC38A1, ADK, IRF8, FTCD, C1QTNF1, IGFBP4, PROC, PCCB, PDK2, RASA4, RGL1, KLRK1, OIT3, SDHAF4, DGLUCY,
C5AR2, TMEM204, SH3KBP1, HJURP, GNA15, DCC, ZNF750, PRICKLE1, MICAL3, WIPF1, POU2AF1, ADGRF5, IL16, KMT2D, GP9, GBGT1, COQ9, UNC5CL, CCL21, NME3, SOX5, SLC17A3, MUSTN1, MIMS2, GSTZ1,
AMPH, IGFBP7, SLC11A1, TFCP2, ADGRA2, B3GALT1, VSIR, SYT1, CHP2, PLLP, GATM, FAHD1, ABCG8, ADGRG3, DOK2, AKNA, CPXM2, CD38, LAPTM5, EPAS1, KMO, CTCFL, SEC14L2, MTARC2, KALRN,
EGFL7, CYP19A1, SMAD6, TYSND1, ASAH2, STARD5, LONP2, PDZK1, CLEC4G, C1orf21, PDGFD, TEP1, RTP3, MCC, PLEKHB1, CDC50B, TDO2, VAV1, ADGRE5, SETBP1, CD55, PLEK, PITPNM2, TBXAS1, KCNK6,
AQP11, RAMP1, IGIP, NAV1, AARD, FAM20A, SLC6A13, SLC7A8, MAOB, FIGN, CD300LG, TMC8, PPP1R16B, KLHL36, TLN2, SEC22C, TM6SF1, HHIPL1, GGCX, NCKAP1L, CTSS, ACTN2, ATP7B, ARHGAP19, MGAM,
SLC49A3, ANKZF1, CFP, ARHGEF10, CYP4B1, SLC12A7, GAS1, TGFBR3, ADAM33, RPL10L, GRB14, FAM171A1, ETFBKMT, SFXN5, C1QA, AQP1, LGALSL, CCDC62, SSBP4, FAAH, CALHM2, SCARF1, GTF2I, PXMP2, APOC4,
ACADL, DDRGK1, CYRIA, ENTREP1, KCNN2, STARD8, RIMS3, SUOX, DDR2, L2HGDH, TMSB4X, DPP4, FYCO1, SLC8A1, P4HA3, CIDEB, CLEC14A, STOX2, GRTP1, CTSO, DGKA, EI24, CTIF, ARHGAP30, KLC4,
ATP13A2, THRB, AMT, MCTP1, INHBC, TPO, LRP4, LARS2, CFAP68, C2CD2L, FXYD3, PHYH, CD3D, EHBP1L1, FCRL6, GREB1, ENGASE, SIRT3, VAMP8, ABLIM3, RAC2, MAGIX, BICRA, PTPN6, AAMDC,
DENND4B, DSE, P2RX7, GNE, SUCNR1, RPL13, AKR7A2, DZIP1L, ECE1, HINT3, D2HGDH, MICOS13, CANT1, DPYSL4, SNED1, ACKR5, NIBAN1, HNRNPH3, GATD1, SSBP3, STING1, HINT2, VSTM4, TAOK2, CYYR1,
AIM2, NIT2, TLR8, GPIHBP1, PITPNM3, EBPL, MEGF9, ACOX1, CYP4X1, MN1, SNRK, HPGDS, LRAT, MERTK, C1QC, DEF8, HSPG2, SLC9A9, ERBB3, LBP, TRO, ALDH8A1, PRDM16, RAB3IL1, CLEC9A,
CLEC1B, THOC5, CHD3, NR2F2, WAS, GRIP2, CBR4, ARRB2, FUT7, ACAA2, CAVIN2, ADAM11, SIRPA, SLC35D1, ABCC6, NAPRT, VKORC1, CD5L, MTUS1, ACP2, BMF, CPOX, CCL19, RBP4, NKD1,
REEP6, CHAD, ECHDC2, EPHA1, KANK1, WFDC1, PEX11G, PEX19, C2orf72, TTC7A, LAMTOR4, PLOD1, RBM47, BBOX1, DENND2A, NDUFS7, ATP11C, CD37, ALOX5AP, HNF1A, H2AZ2, FLI1, KLHL5, STARD7, DENND2D,
ITGA1, AADAT, TNRC18, RGS14, SEPTIN1, UCP2, PID1, FABP7, LBH, IPO8, DPYS, BACE1, P2RY12, FBF1, DLG4, SERPIND1, GRIK3, FYN, DKK3, HYKK, GRAMD1B, PEX16, OXR1, CLMN, ASB13,
PDLIM4, APOE, MIEF2, MMP27, DTD2, IGSF6, RAB3D, ATRNL1, RNF43, FLT4, SIGLEC1, PXMP4, ZFAND1, IVD, PYROXD2, TRARG1, SNX20, ITGA9, TGFBI, DOCK11, COX4I1, PNKD, SUSD3, NAT9, FNBP1,
ANKRD46, CHDH, SLC25A16, CYBB, HPN, PPARGC1B, AMACR, PRLR, PDE7B, NAPSA, MAN1C1, PAQR9, XYLT2, OTX2, OPLAH, SLC43A2, TINAGL1, CAMTA2, TUBB1, COL18A1, ENTPD1, MYLIP, GJB2, SELENOO, SPI1,
ELOVL2, N4BP2L1, AXL, CTSH, CCBE1, CUEDC1, TMEM220, EPS8L1, WLS, LRRC25, ACAD8, ARAF, FEV, GDA, NCF2, ACOX2, CPN1, KCNAB2, FNDC1, HACD3, ST3GAL3, SPATA31F1, FGFR3, KCNK1, LACTB,
NTN1, NDUFA2, PEX11B, ADH4, CDH18, PRSS53, HSD17B4, ETFB, MYO6, TBKBP1, NTRK2, PTPRB, RASGRP4, ULK2, MFN2, TSPOAP1, ZNF467, GCGR, AIF1, MAF, VAMP5, TMEM219, PLCB4, PANK1, APBB1IP,
SLC27A2, TSEN34, PC, SLC27A5, ABHD3, NUDT12, GNG2, NCR1, ELAC1, G6PC1, PLA2R1, EVA1B, HECTD3, ADGRL1, RPL3, TNFRSF11A, ERG, ARHGDIB, DIO1, MPST, VWF, SPTBN2, MKX, DHDH, ZZEF1,
CPN2, TPCN1, ATP5F1E, PTPRU, ADAP1, PCSK5, PCCA, NFIA, IQGAP2, KCTD12, ALDH2, MRPL14, HLF, CYSLTR2, IL1B, HOGA1, MARCHF6, FGF12, MAN2B2, ADAP2, AGMAT, ACSM3, ZMYM3, AZGP1, S1PR1,
DPEP1, SLC44A2, MYO1G, LRP1, CYBA, H6PD, UPB1, GANC, DMPK, SDR9C7, MARCKS, DLC1, TMEM150B, LHFPL2, BTK, CRYL1, DQX1, FGD5, NR2F6, EIF4EBP2, ANAPC13, SLC25A34, NDUFB10, INMT, TMEM53,
TMEM250, LURAP1L, NRXN1, STARD10, MARVELD1, CALCRL, TMEM273, MCEE, GLUD1, SCARB1, CCDC159, TCN2, ACSM1, ISOC1, TP53INP2, PSEN2, CPT2, NDUFA6, PROX1, TMEM100, SLC22A17, RGS5, CCDC141, SDC3, ABAT,
NFS1, ADAMTS19, SAFB2, ATRAID, GATD3, PPP1R9A, SEPHS2, HAO1, DOCK8, ITGAL, HSPA12B, SLC22A3, NIPSNAP1, SRSF5, ACAD11, BCKDHA, GNA14, FBXO3, KDR, F12, HABP4, POR, SIPA1L2, AMOTL1, TMEM132E,
AMDHD1, MCEMP1, SLC25A13, RAP1GAP, PAX9, PREX1, SEC16B, ME3, EVI5L, ABHD18, MYLK, INPP5D, TIE1, SEMA6D, APOA5, CD86, ANK2, MSRB1, FUCA1, DENND1C, ARHGEF15, ITPKB, MLXIPL, IFT140, PLCB2,
GBA2, CDH13, R3HDM4, SOD3, HYAL1, KIF7, ADAMTSL3, ARHGEF6, LIFR, AKAP1, C1QB, GCKR, PDCD4, PAPPA, PROZ, SLC1A2, ABCD3, AGPAT3, CUX1, NR1H3, SRR, GLYCTK, GYS2, IRS1, PGBD5,
EPN1, SLC35E2B, ITGB3, SLC2A2, DNASE1L3, HOPX, MFAP2, STAB1, TXNDC15, SEMA3F, SMARCA2, B4GAT1, PCBD1, GLO1, GRHPR, SLC10A5, DYSF, OSBPL1A, MADD, SEMA4G, NRROS, CSPG4, ENG, USP40, MXRA7,
TTC38, VIPR1, ZNF362, AGT, NTNG2, FCGR1A, CCR6, P2RY4, KLF1, ZHX3, BTNL9, SLC16A9, MAN2B1, TEK, MAP3K13, HIP1, RCSD1, LY86, ICOS, CYB5R5, CCS, PER3, SH3BP5, TNS1, NMRK1,
KLHL3, POU5F2, MCCC2, AGL, HK3
